Silenced gene: RDH14
Species: Homo sapiens
Database: CM4AI KOLF21J CRISPRi Gene Perturbation Atlas, Harmonizome

Up-regulated genes (206):
AAR2, ACKR3, ACR, AIPL1, AP2B1, APOBEC1, ARSI, AWAT1, BACE1, BDKRB1, BTBD16, C10orf53, C11orf42, C5AR2, C8orf48, CA4, CAGE1, CARD8, CCNY, CD46, CD79A, CES2, CFAP47, CGB2, CHCT1,
CHRM1, CMTM5, CNPY1, COMP, CST1, CSTA, CX3CL1, CXXC5, CYP2C9, DCAF4L1, DLL4, DLX2, DNAAF6, DPH7, EMP1, EPN2, EVI2A, FAM117A, FAM209B, FBXL8, FERMT3, FKBP4, FNDC1, FPR2, FUT3,
GATA5, GBP1, GBP3, GLT1D1, GOLGA6A, GOLGA6B, GOLGA6L7, GREB1, GREM1, GRM6, GRN, GSTA1, GSTM5, GSTT2B, GUCY1A1, H2AC13, H3C14, H4C11, H4C14, HBA2, HSBP1, HTR1B, HTRA4, IFIT1B, IL25,
IL33, IL9R, ISLR2, ITGA8, KCNJ9, KCNMB1, KIN, KLF1, KLLN, KRTAP10-7, LGALS4, LOC124900192, LPA, LRRC63, LRRC71, LRRN4CL, LRTM3, LY6S, MAGIX, MAP1LC3C, MBL2, MBLAC1, MBOAT4, MKRN3, MPIG6B,
MS4A13, MTUS1, MYEOV, MYO16, MYO3B, MYO7A, NCOA7, NEUROD1, NFKBIA, NKPD1, NOBOX, NR0B1, NRN1, NXNL1, NXPE4, OR10A6, OR10J1, OR13C3, OR51B5, OR56A3, P2RY11, P2RY6, PADI6, PCDHA5, PCDHAC2,
PCDHGA5, PDZRN4, PENK, PGA3, PLA2G12B, PNMA6E, PNMA8C, POU1F1, PPBP, PPFIA3, PRR18, PRR4, PSMC3, PTCHD3, PXDN, PYCR1, R3HDML, RAB44, RGMA, ROPN1, RPL36A, S100G, SAMD5, SCGN, SERPINB4,
SERPINB5, SFXN3, SHROOM1, SLC12A3, SLC22A9, SLC27A4, SLC31A2, SLC32A1, SLC38A8, SLC39A5, SLC66A3, SLC68A1, SLITRK1, SLX1A, SMIM5, SNAP25, SP9, SPMAP2L, SPMIP11, SRD5A2, SSBP1, SST, SUN3, SURF1, SYNE3,
TBC1D26, TBX15, TDRD1, TECTA, TECTB, TEKTL1, TIMM44, TK2, TMEM86A, TMEM92, TPH2, TPTE, TRPV5, TTC24, TUBA3D, TYR, UBE2U, UNC45B, UPK3B, VSIR, WDR64, XCR1, ZC2HC1B, ZNF20, ZNF257,
ZNF324B, ZNF337, ZNF436, ZNF695, ZNF98, ZSCAN4
